Dimetridazole
Homo sapiens, Enrichr library LINCS L1000 Chem Pert Consensus Sigs

Set type: genes differentially expressed after treatment with a drug or compound
Resource: https://maayanlab.cloud/sigcom-lincs/#/Download

Up-regulated or higher (244):
PTGER2, SLC5A6, CD14, FAT4, MAP7, NR1D2, HLA-C, S100A10, ANGPT1, NNMT, TXNIP, COL6A3, TLR4, CD55, CEMIP, TRAT1, CLDN3, ARL6IP5, MRPL13, CD9, IFRD2, TBCC, SMPDL3A, IGFBP5, TMEM45A,
STAR, ALDH3A1, LPAR6, HOXB2, MREG, APRT, SLC1A4, TMEM267, ZNF430, RPRD2, COXFA4L2, UFM1, LY6D, EBAG9, TRIM22, TGFB1, NDFIP1, CHL1, MFSD12, AZI2, IFNGR1, CD3D, PRG2, TSC22D3, AQP3,
DNAJB14, DHX40, CSNK1A1, PECR, CST1, UBE2M, SEMA4D, TRAPPC6A, PEG3, MRPL23, TRIM16, LBH, CYB5A, PEG10, IL6ST, GIMAP6, MRPS2, HSPB8, CITED2, CTSD, PELI1, CAVIN2, SLIRP, SCARB2, HOPX,
ITGAE, S100A11, TMEM123, EXPH5, SLC34A2, TNFSF10, GTPBP8, MAGT1, CALML5, DLK1, MB, CALCA, TFPI, F3, ZNF264, KLF2, PAEP, ATP8B1, KRT1, SRD5A1, NKX2-1, TACSTD2, BEX3, APH1A, EVI2A,
ABLIM1, GASK1B, NSL1, DEPTOR, DSP, DHCR24, PTCH1, PLPP2, FBN2, LY6E, FLG, RIPK4, ALDH3A2, TARP, G3BP1, RPL36, SCGB2A2, TMEM87A, CBX4, ZNF432, ZSCAN18, COMMD9, ADGRG2, ZNF468, EAPP,
RAB25, EIF5A, PCYOX1, FABP7, CALML3, ZNF587, EPHX1, TXN, PERP, ANXA1, NR1H2, HMGCS1, SYBU, EFEMP1, CLU, KRT10, DUSP1, BDH2, ID2, IFI6, ZNF91, NFATC3, RGS2, DSC1, COL1A2,
RPS17, TPBG, CDH2, AP5M1, PROX1, PAPSS2, MBIP, PDGFD, PDLIM2, NEBL, CYBA, GABARAPL1, KLK6, INSM1, LIMCH1, SFTPA2, SPTSSA, SPP1, ID4, TUBB2B, PLS3, CHP1, CSTA, IPO13, MAFB,
GNG11, PIEZO2, MATN2, TAGLN2, ZNF134, GLTP, CRIP1, TRAPPC3, RCBTB2, PMP22, RELN, SNRPB, SLC39A8, DAAM1, ZNF329, PLK2, CGA, DIO2, HSPA14, OXTR, NOTCH3, PAQR3, RAB14, LSM5, ENO1,
HLA-B, FCER1A, GOLT1B, ZNF304, ZNF419, TNFRSF11B, LGALS1, DPYD, ZNF586, THBS1, SLC38A6, DKK3, ENC1, HMG20B, IKBKE, AIMP1, PFDN4, KRT15, TMEM14B, RANBP6, THBS2, MBP, LACTB2, TIMM9, SPARC,
OGFOD1, POLE3, PNMA2, TSPAN12, ASCL1, PGAM1, RHOB, CLEC2B, PHACTR2, DPP4, SPINK5, HOXC6, HTRA1, RBM3, ELOVL4, KIF5C, DSG1, ZNF551, SHB

Down-regulated or lower (246):
A2M, AAMDC, ACAA1, ACADVL, ACO2, ACOT7, ACOT9, ACSL3, ADAMTS1, ADD2, ADD3, ADGRA3, ADIRF, ADO, AKAP12, AKR7A2, ALDH1A2, ALDH1A3, ALOX5, ANPEP, ANXA3, APOBEC3B, APOL1, AREG, ARHGEF40,
ARMCX2, ARNT2, ASAP2, ASPN, ASS1, ATP6V1D, ATP6V1E1, AXL, BAG2, BHLHE40, BLNK, BTG3, CA2, CARD10, CAV1, CD200, CD40, CDC20, CDCP1, CHERP, CKAP4, CKB, CLGN, CLIC4, CLIP2,
CLNS1A, CNOT4, COL4A6, CRKL, CSRP1, CXCL1, CXCL10, CXCL6, CXCL8, DEFB1, DEPP1, DIPK1A, DLD, DNM1L, DST, DUSP5, DUSP6, ECHDC2, EGR1, EHBP1L1, EIF5B, ENPP2, ENTPD1, FABP1, FAM50A,
FANCI, FBLN1, FCHSD2, FERMT1, FEZ1, FGFR2, FGFR3, FKBP11, FUCA1, FXYD3, FZD5, GEM, GNAS, GPD1L, GSDME, HBEGF, HIC2, HLTF, HLX, HMGA2, HMMR, HPGD, HPS4, HTRA2, IDH2,
IER3, IGF2BP3, IL13RA2, IL1A, IL1B, INSR, JCHAIN, JMJD6, KANK2, KCNG1, KCNJ15, KCNMB1, KHNYN, KIAA0232, KRT19, KRT20, LAMA3, LAMC2, LAMP3, LRPAP1, LYST, MAGEA1, MAGEA11, MAGEA12, MAGEA3,
MAGEA4, MAGEA6, MAGED1, MAGED2, MCOLN1, MICAL1, MKI67, MLH1, MMD, MMP10, MORC2, MRPS16, MYH10, NADK, NARS2, NCAPG, NCF2, NID1, NT5E, NUP107, ODC1, PACSIN2, PAK1, PALLD, PCK2,
PDE4B, PDHA1, PDXK, PFKM, PFN2, PI4KA, PIK3CD, PIP5K1B, PITRM1, PLAT, PLAU, PLEK2, PLTP, PNMA8A, PPARG, PPFIA1, PPME1, PPOX, PPP3CB, PRAME, PROCR, PRSS3, PSCA, PTGER4, PTHLH,
RAB38, RBPJ, RELB, RERE, RNF144A, RPS4Y1, RRM2, RXYLT1, S100P, SCUBE2, SEC24C, SELENBP1, SERPINB9, SERPINF1, SERPING1, SERPINI1, SETD5, SFRP1, SHC1, SLC20A1, SLC24A3, SLC35E2B, SLC3A1, SLC6A14, SLC6A15,
SLC6A8, SMARCA1, SMTN, SNX7, SOX4, SPATS2L, SPRR3, STC2, SULT1C2, TBC1D1, TBX3, TCL1A, TENT4A, TERF2, TIAM1, TMOD1, TMT1A, TNS1, TPM2, TRAF5, TRAPPC12, TSPAN13, TSPAN7, TST, TTC3,
TTC39A, TUBB6, TUBG1, UCP2, UPK1B, UROD, USP11, USP15, UVRAG, VCL, VEGFA, VEGFC, VRK2, XK, XPNPEP1, XPO7, ZBTB18, ZCCHC24, ZFP36L2, ZSWIM8, ZYX
